Aceclofenac-9 mg/kg in Corn Oil-Rat-Kidney-3d
Rattus norvegicus, Enrichr library DrugMatrix

Set type: genes differentially expressed in rat or human cells and tissues after a compound
Resource: https://ntp.niehs.nih.gov/drugmatrix/

Up-regulated or higher (329):
Mrpl32, Dnpep, Slc22a1, Myh9, Wbp2, Ppfibp1, Sctr, Dsp, Ndufb8, Cox7a2l, Ppp1r1b, Tsc22d1, Rbp1, Per1, Defb1, Herpud1, Akt2, Sparc, Itm2c, Acads, Ethe1, Tm9sf2, Churc1, Cycs, Ipo7,
Gdi2, Anxa1, RGD1564906, Spop, Prdx1, Klk1b3, Swi5, RT1-DMb, Slc27a2, Dpp4, Fbp1, Sat2, Rpsa, Tmem223, Slc7a12, Slc22a12, Dnaja2, Clcnka, Rbm39, Resf1, Slc25a3, Ctsh, Acadvl, Rps20, Tmem14c,
Mif, Fxyd2, Iah1, Ctsl, Acsm2, Irf2bpl, Uqcrc2, Igfbp5, Mapk6, Apoe, Ndufv2, Tff3, Fuca1, Vps29, Vim, Zfp354a, Fh, Echdc2, Thnsl2, Epcam, Osgin1, Csrp1, Lamtor2, Snn, Ahcy,
Acat1, Psmd12, Egf, Isyna1, Gatm, Derl1, Chchd3, Acta2, Trim28, Cops6, Grpel1, Sec23b, LOC103690178, Me1, Timm13, Napg, S100a9, Crat, Ugdh, Psph, Cuta, Ppp1cb, Slc37a4, Nob1, Ece1,
Snx2, Cnn3, Smim7, Eci3, Sptlc1, Akr7a3, Hoga1, Hadh, Gnpnat1, Etnk1, Dusp11, C5h1orf210, Rab11a, Acox1, Cog2, Pnrc2, Bsg, Nit2, Cdc50a, Slc38a2, Sephs1, Decr1, Maf1, Minpp1, Ifngr1,
Fgf9, Sypl1, Nudt4, Ggh, H1f0, Tmed2, Rps10, Spcs3, Slc2a5, Comt, Anxa5, Ugp2, Cyp4a8, Hnmt, Agxt2, Mfn2, Ypel3, Cox7b, Spp1, Dhtkd1, Mtmr6, C1qa, Gpx3, Aspg, Ndufb10,
Dstn, Enpep, Copa, Rfc1, Cp, Rida, Psma2, Irf7, Tmem252, Calm3, Lyz2, Rnf139, Stmn1, Mmp11, Rpl39, Tmem150a, Gstp1, Pbld1, Bckdhb, Vmp1, Tgoln2, Cert1, Ccl6, Cox5a, Vps25,
Nherf1, Tmed9, Acss2, Mtarc2, Cebpd, Lmbrd1, Tmem50a, Depp1, Slc3a2, Gsta2, Ndrg1, RT1-Da, Sdcbp, Mdh2, Ccn2, Fbln5, Ywhah, LOC100910973, Khk, Ndfip1, Tagln2, Acaa1b, Pck1, Snx6, Tarbp2,
Sec11a, Hadhb, Crem, Copb2, Rpl32, Tmem51, Tspan8, Emc3, Rsl1d1, Adi1, Plaat3, Khdc4, Tmem176a, Tceal9, Pgrmc1, Rab3ip, Vdac3, Cd63, Lcn2, C10h5orf15, Nop53, Ak3, Micos10, Rpl10, Grhpr,
Hp1bp3, Chmp5, Pawr, Ezr, Canx, Sod2, Jup, Psmb3, Pnrc1, Mpc1, Rab29, Slc22a2, Sult1c2a, Psma4, Ybx1, Ube2b, Ldha, Furin, Anpep, Nnt, Tbca, Eef2, Pdzk1ip1, Serping1, Rpl23,
Dpyd, Selenof, Rexo4, Hprt1, Lmcd1, Pdcd7, Cryab, Ephx2, Irak1, Tmlhe, Exosc4, Nme2, Gadd45a, Fahd2a, Psme2, Ppp1cc, Zfp746, Zfp36l1, Hnrnpk, Ldhb, Eif5b-ps1, Ostf1, Rps11, Ehhadh, Npm1,
Rps19, Selenow, Ldhal1, Rpl12, S100a4, Bcap31, Tmbim6, Fth1, Lrp2, Snrpel1, Dcn, Rpl29, C1qb, Acadm, Hspa8, Atp5mf, Park7, Txnip, Rdh16, Xylb, Ppp2ca, Retreg1, Psmd5, Rnasek, C1qc,
Atp5f1a, Zfp36l2, Sdf4, Rfk, Rnaset2, Rps3a, Scn1b, Cfl1, Ppp3r1, Bkgd, Uap1l1, Atp5mc1, Immt, Srsf5, Mrps23, Eif4a1, Hikeshi, Pnpla2, Rpl6, Cdh1, Son, Eif5, Tram1, Tob2, Cs,
Ankrd10, Acaa2, Cd74, Rps17

Down-regulated or lower (271):
Aadat, Abhd14b, Acadl, Adh1c, Adora3, Aifm1, Alb, Aldh6a1, Amfr, Ankrd13c, Ankrd54, Anp32a, Apoc1, Apoo, Arl2bp, Aspa, Atp1b1, Atp5f1d, Atp5mc3, Atp5po, Atp6ap2, Atp6v0b, Atp6v0e2, Atp6v1a, Atp6v1c1,
Atp6v1h, Baat, Bach1, Banf1, Bdh2, Bola3, Bri3, Bsnd, Btf3, Btg3, C18h18orf32, Calb1, Calml4, Camk1, Cc2d1b, Cdc42, Cdkn1c, Cdo1, Cfap36, Chordc1, Chpt1, Chst10, Cisd1, Clcn1, Clp1,
Clpx, Clta, Cmc1, Coa4, Coa5, Coprs, Copz1, Cox14, Cryz, Cxcl12, Cxcl16, Cxxc5, Dao, Dcxr, Ddc, Ddit4l, Ddx27, Ddx6, Dnajc15, Dpp7, Dpys, Dram2, Dusp7, Eef1b2, Eif3h,
Eif4g2, Eln, Elovl1, Esd, Espn, Faap24, Fabp1, Fam98a, Fbxw5, Flna, Fndc3b, Folr1, Fos, G0s2, Gabarap, Gadd45gip1, Gal, Gclc, Gclm, Gk, Gldc, Glod5, Glul, Gstm1, Gsta3, Gstt3,
Hacl1, Hand1, Hao2, Hbs1l, Hmga2, Hmgb1, Hp, Hrg, Hsbp1, Hsd17b10, Hspa5, Hypk, Ibsp, Idh3g, Idi1, Inhbe, Inmt, Jagn1, Kat2b, Kgd4, Kifc1, Kmt2b, Kmt5a, L3hypdh, Lactb2,
Lage3, Lamp1, Lman1, Lrpap1, Maf, Mag, Manbal, Marcks, Mast3, Mbd3, Mcrip2, Med25, Mgat3, Mlycd, Mrfap1, Mrpl42, Mrps12, Mrps16, Mrps24, Mrps5, Mrps7, Msantd4, Msrb1, Mtss1, Ndufa5,
Ndufaf8, Ndufb11, Ndufs6, Nipsnap1, Nit1, Nlgn2, Npc2, Nptxr, Nrep, Pabir1, Pah, Palm2akap2, Papss1, Paxx, Pcsk7, Pdrg1, Pecr, Pet100, Pfdn1, Pfdn5, Pgam1, Pgap6, Pgk1, Pkig, Plau,
Plbd2, Plpp3, Podxl, Popdc2, Ppa1, Ppp1r1a, Prc1, Prkag1, Prmt2ip, Prodh2, Prpsap2, Ptcd3, Ptprj, Pttg1ip, Pxmp2, Pyroxd2, Rab5if, Rack1, Rai14, Ran, Ren, Retsat, Rnf10, Rpl13a, Rps15,
Rps6, S100a16, Samm50, Sar1b, Scnm1, Sdf2l1, Selenop, Serpina3c, Sert1, Sf3b2, Sfrp2, Slc17a5, Slc25a10, Slc25a45, Slc3a1, Slc4a4, Slc6a18, Smad5, Sms, Snw1, Sod1, Sostdc1, Spp2, Sptbn1, Srsf11,
Stmp1, Sub1, Sult1e1, Dst, Tacr1, Taldo1, Tcf4, Tcp1, Tecpr1, Timm21, Timm8a1, Tmed7, Tmem126a, Tmem134, Tmem147, Tmem183a, Tmem205, Tmem256, Tmpo, Tnc, Tnfrsf9, Tns1, Tpt1, Triobp, Tspan3,
Tst, Ttyh3, Tuba1b, Tubb4b, Tubb5, Txn1, Ube2z, Ubl4a, Ubqln4, Ufsp2, Umod, Upb1, Uqcc2, Uqcrh, Vamp5, Vdac2, Vps36, Wfdc2, Zeb1, Zfand6
